Set: CRCGN008_HEPG2_24H:I09
Species: Homo sapiens
Database: Harmonizome dataset Carcinogenome Chemical Perturbation Carcinogenicity Signatures
Description: 1,1-dibutyl-2-oxohydrazine 5.37 um perturbation at 24 h in HEPG2 (Carcinogenome)
Set type: small molecule perturbation
Association: gene-small molecule perturbation associations by differential expression of gene following small molecule perturbation
Measurement: gene expression by L1000 assay

Increased expression (38):
- RRS1 (regulator of ribosome synthesis 1)
- CCDC92 (coiled-coil domain containing 92)
- GPATCH8 (G-patch domain containing 8)
- TATDN2 (TatD DNase domain containing 2)
- CXCR4 (C-X-C motif chemokine receptor 4)
- MYLK (myosin light chain kinase)
- WDR7 (WD repeat domain 7)
- CDCA4 (cell division cycle associated 4)
- PEX11A (peroxisomal biogenesis factor 11 alpha)
- EPN2 (epsin 2)
- HEBP1 (heme binding protein 1)
- PMM2 (phosphomannomutase 2)
- CYCS (cytochrome c, somatic)
- GNA15 (G protein subunit alpha 15)
- MMP2 (matrix metallopeptidase 2)
- CEP57 (centrosomal protein 57)
- MYBL1 (MYB proto-oncogene like 1)
- SPTBN2 (spectrin beta, non-erythrocytic 2)
- KIF20A (kinesin family member 20A)
- PTK2 (protein tyrosine kinase 2)
- MRPL15 (mitochondrial ribosomal protein L15)
- AURKB (aurora kinase B)
- ADH5 (alcohol dehydrogenase 5 (class III), chi polypeptide)
- SUPV3L1 (Suv3 like RNA helicase)
- TMEM158 (transmembrane protein 158)
- ARNT2 (aryl hydrocarbon receptor nuclear translocator 2)
- RRAGA (Ras related GTP binding A)
- AP3S1 (adaptor related protein complex 3 subunit sigma 1)
- GRWD1 (glutamate rich WD repeat containing 1)
- SCRN1 (secernin 1)
- ARMC1 (armadillo repeat containing 1)
- IKZF1 (IKAROS family zinc finger 1)
- PAF1 (PAF1 component of Paf1/RNA polymerase II complex)
- FOS (Fos proto-oncogene, AP-1 transcription factor subunit)
- TXNL4B (thioredoxin like 4B)
- CIAO3 (cytosolic iron-sulfur assembly component 3)
- SCGB2A1 (secretoglobin family 2A member 1)
- DNAJC15 (DnaJ heat shock protein family (Hsp40) member C15)

Decreased expression (41):
SLC35B1, FASTKD5, NISCH, GDF15, CDKN1B, LDHD, DERA, HLA-DMA, DHRS7, GLOD4, SNX11, RRP12, CTNND1, RNF167, AKAP8, OXA1L, LSM5, CASP7, DDX3Y, SNCA, TXNDC9, MAGEL2, ARMCX6, SBNO1, OSGIN2,
NUDT19, HS3ST2, CFP, PROS1, CTNNAL1, ZNF197, IGF2BP2, NRIP1, CRISPLD2, ARMCX1, LRPAP1, TM9SF2, GRB2, FBXL12, HSPB2, USH1C
